Organism: Homo sapiens
Source: Harmonizome dataset LINCS L1000 CMAP Chemical Perturbation Consensus Signatures
Set type: small molecule perturbation
Association: gene-small molecule associations by differential expression of gene following small molecule perturbation
Measurement: gene expression by L1000 assay

Increased expression (200):
CENPX, PSMA4, ITPKA, SNHG20, NSUN3, MRPS11, POP7, R3HCC1L, HOXD9, BZW2, CHRNA3, PPCDC, RPS14P3, LINS1, LEPROT, NDUFA6, RAD51C, MRPL46, UEVLD, SLC24A3, CHAF1B, RAD51B, SIVA1, SEC11A, PSMA6,
INHA, H4C1, CENPM, CDH10, SKIC8, WDR76, ZSCAN2, COQ2, MRPL58, NKX2-5, PARD6A, PPCS, ASB7, ABHD11, STIMATE, CRYBB2P1, SNX10, RER1, CYP46A1, PLGRKT, ZNF16, UQCR10, NKAPD1, CD80, CATSPERB,
FAM162A, EOLA1, DEF8, CHMP4A, ZBTB25, C3orf52, ZSCAN5A, PSME2, OXSM, CTSS, DIO2, TYROBP, ADAP2, IDH3A, ATP5F1E, EOLA2, SLC4A8, PILRA, TANK, SLC35E3, MTHFS, HHLA2, RAB20, NUBPL, BMP2K,
GNLY, SLC31A2, ZSCAN16, BTBD1, GPR157, CAPN11, WDR73, PPP2R3C, RWDD2A, ORC4, COX5A, CSF1R, RNF14, CGRRF1, CHRNA6, DRG1, PARP16, GAB1, PHEX, ALOX15B, PWP1, TEX13A, COX7B, AAGAB, C1QTNF3,
TRAPPC2L, DPP6, MRPL40, TIPIN, TMEM106C, PPM1A, CPVL, PMS2P3, SAP30BP, PRIM1, GPATCH2, DLD, PIN4, ATP5PO, ZNF117, RBFA, THOC7, PON2, TRNAU1AP, DMAC2L, FANCI, UFD1, IL18, ATP5MF, AP3S2,
CASP5, MTCH2, DOLPP1, ATOX1, CGB3, FKBP3, UBA3, CYB561D2, TRMO, FERRY3, RPP14, SFMBT1, CDC45, ETF1, CPLX2, H3-3B, KITLG, RNF185, MRPS7, TPSG1, ATP5PD, H2BC13, AVPI1, UQCR11, TAF9B,
ABCG2, HTR4, ZC3H14, CCT8L2, CENPU, NCOA4, FOXG1, DEPDC1B, CBX8, MMP11, PARPBP, APRT, EIF1AX, SLCO1C1, UQCRC2, EXOG, NPM1, HEXA, PLP1, SYTL2, TRADD, REPS1, C1orf174, OR7C2, NUDT2,
SRCAP, KLF5, VTI1B, GPR32, ZNF134, ARSF, EMC9, TOMM22, NEIL3, TMEM242, TTC12, H1-3, ADPGK, RNASEH1, FPR3, STOML1, CD1E, WDR25, TIMM8B, ZNF37BP, PDK4, LRRFIP2, TRMU, OAS1, NDUFA2

Decreased expression (201):
COL6A1, EPHA2, PCOLCE, SERPINH1, ARMCX2, ICAM3, SLC22A1, C9, SMPD1, HTATSF1, SMARCA1, LDLRAP1, COL5A1, RCAN2, GTF2E2, MEN1, MID1IP1, C8A, CYP2C8, BCKDHA, AMOTL2, MAP1B, EIF4G1, C11orf24, TTLL1,
CYP2A6, EHHADH, FLOT1, HSP90AB1, APOF, SF3B2, CCND3, LASP1, EFHD1, COL3A1, C5, TPST2, RAB1B, COL6A3, CD248, AGPAT1, WWC3, COL6A2, LBH, HIP1, KCNS3, SEMA4D, ADD2, KRT75, CYP2C9,
F9, COL4A1, TNC, LEPR, ST6GAL1, RASIP1, NRG1, LUM, LRP6, CLASP1, CLEC3B, CYP3A4, STIM1, SUN2, SIX2, PARP1, C8B, STAT6, PRRC2B, LRP5, ATP1A1, PDGFRB, PTGFR, MSN, ADAMTS1,
SERPIND1, CLTA, RSF1, CRP, IGFBP1, GPR63, SEC16A, UXT, ITGAL, ATP6V0A4, CFHR4, AQP6, CISD1, COL1A1, TAT, ADGRA2, ECHDC3, RDH16, CLCA2, MASP2, NES, PCBP1, ADGRF5, LEPROTL1, UBE3B,
AGT, DDR2, AQP1, CHMP7, CCL21, MAP3K11, PTPN6, RGS3, CRIM1, ELN, PCDH17, SART1, FOSB, ZMIZ1, SCAMP3, ELAC2, ALDH8A1, CYP3A43, S100A7, BHMT2, PMP22, LRRC32, KDM2A, UBAP2L, TNS2,
TBC1D1, HABP2, RELA, IGFBP6, F13B, MLEC, SPTAN1, SLC12A6, GBF1, POGK, SPRY1, CD81, HGF, TBC1D13, NAV2, VIM, ADD1, NMRK1, PPP1R10, RARA, CXXC1, MIER2, ESYT1, PEX6, APP,
NFATC1, KCTD12, AHSG, SRPRA, MAN1C1, CFHR2, RGN, TNK1, RNF4, TIMP3, JAG1, SLC10A1, CRMP1, ADH1A, MBL2, ZC3H12A, AGTR1, PRAF2, NID1, ZFP36, TP53BP2, ADCY7, NCOR1, ANGPTL3, CBX1,
FTL, EHD2, SART3, HPR, POTEKP, CUL7, ADARB1, CBS, PLOD1, TSC1, SOCS3, UPF1, TFE3, HPX, RING1, DCAF16, PCK2, HAO1, RUBCN, PYGL, SERPINC1, FCN3, ADAMTS2, BBS1, ARG1,
CDH11

Gene list: BRD-K50157358
